Organism: Homo sapiens
Source: Harmonizome dataset CMAP Signatures of Differentially Expressed Genes for Small Molecules
Set type: small molecule perturbation
Association: gene-small molecule associations by differential expression of gene following small molecule perturbation
Measurement: gene expression by microarray

Increased expression (97):
- ABCC2 (ATP binding cassette subfamily C member 2)
- ABI2 (abl interactor 2)
- ALK (ALK receptor tyrosine kinase)
- ALOX5 (arachidonate 5-lipoxygenase)
- ATP8A1 (ATPase phospholipid transporting 8A1)
- AURKC (aurora kinase C)
- BPY2 (basic charge Y-linked 2)
- CCDC181 (coiled-coil domain containing 181)
- CD22 (CD22 molecule)
- CDC42BPA (CDC42 binding protein kinase alpha)
- CEACAM7 (CEA cell adhesion molecule 7)
- CFAP410 (cilia and flagella associated protein 410)
- CYP2U1 (cytochrome P450 family 2 subfamily U member 1)
- CYP4A11 (cytochrome P450 family 4 subfamily A member 11)
- CYP7B1 (cytochrome P450 family 7 subfamily B member 1)
- DGCR5 (DiGeorge syndrome critical region gene 5)
- DIMT1 (DIM1 rRNA methyltransferase and ribosome maturation factor)
- DKK3 (dickkopf Wnt signaling pathway inhibitor 3)
- DLX5 (distal-less homeobox 5)
- DOCK9 (dedicator of cytokinesis 9)
- DRP2 (dystrophin related protein 2)
- EHD2 (EH domain containing 2)
- ELOA2 (elongin A2)
- EN2 (engrailed homeobox 2)
- EPB41L1 (erythrocyte membrane protein band 4.1 like 1)
- EPHA3 (EPH receptor A3)
- F7 (coagulation factor VII)
- FABP1 (fatty acid binding protein 1)
- FGFR2 (fibroblast growth factor receptor 2)
- FRMD8 (FERM domain containing 8)
- GLRA3 (glycine receptor alpha 3)
- GREB1L (GREB1 like retinoic acid receptor coactivator)
- GTF2A1 (general transcription factor IIA subunit 1)
- HRG (histidine rich glycoprotein)
- HSF1 (heat shock transcription factor 1)
- HTR2A (5-hydroxytryptamine receptor 2A)
- IGLJ3 (immunoglobulin lambda joining 3)
- IRS4 (insulin receptor substrate 4)
- KCNC1 (potassium voltage-gated channel subfamily C member 1)
- KCNJ5 (potassium inwardly rectifying channel subfamily J member 5)
- KLHL22 (kelch like family member 22)
- KLHL35 (kelch like family member 35)
- KSR1 (kinase suppressor of ras 1)
- LARP4B (La ribonucleoprotein 4B)
- LCT (lactase)
- LGALS2 (galectin 2)
- LILRB3 (leukocyte immunoglobulin like receptor B3)
- LINC00216 (long independently transcribed non-coding RNA 216)
- MBL1P (mannose binding lectin 1, pseudogene)
- MTMR7 (myotubularin related protein 7)
- MUC2 (mucin 2, oligomeric mucus/gel-forming)
- MUC4 (mucin 4, cell surface associated)
- MYBPC2 (myosin binding protein C2)
- MYEF2 (myelin expression factor 2)
- MYO7A (myosin VIIA)
- N4BP2L1 (NEDD4 binding protein 2 like 1)
- NF2 (NF2, moesin-ezrin-radixin like (MERLIN) tumor suppressor)
- NRG1 (neuregulin 1)
- OSGIN2 (oxidative stress induced growth inhibitor family member 2)
- OVGP1 (oviductal glycoprotein 1)
- PACRG (parkin coregulated)
- PADI4 (peptidyl arginine deiminase 4)
- PARVA (parvin alpha)
- PAX2 (paired box 2)
- PBOV1 (prostate and breast cancer overexpressed 1)
- PCDH11Y (protocadherin 11 Y-linked)
- PCDHB3 (protocadherin beta 3)
- PCSK5 (proprotein convertase subtilisin/kexin type 5)
- PDE4DIP (phosphodiesterase 4D interacting protein)
- PIK3R1 (phosphoinositide-3-kinase regulatory subunit 1)
- PIP (prolactin induced protein)
- PLEKHF1 (pleckstrin homology and FYVE domain containing 1)
- PLXNC1 (plexin C1)
- POM121 (POM121 transmembrane nucleoporin)
- PRF1 (perforin 1)
- PRO2964
- PTGDR (prostaglandin D2 receptor)
- RARB (retinoic acid receptor beta)
- RASA3 (RAS p21 protein activator 3)
- RPL23AP32 (ribosomal protein L23a pseudogene 32)
- RUNX1 (RUNX family transcription factor 1)
- SEC24D (SEC24 homolog D, COPII component)
- SLIT3 (slit guidance ligand 3)
- SNCA (synuclein alpha)
- SOX10 (SRY-box transcription factor 10)
- TAAR5 (trace amine associated receptor 5)
- TESPA1 (thymocyte expressed, positive selection associated 1)
- TMEM140 (transmembrane protein 140)
- TMPRSS15 (transmembrane serine protease 15)
- TNNT3 (troponin T3, fast skeletal type)
- TNS1 (tensin 1)
- TRIO (trio Rho guanine nucleotide exchange factor)
- TRPC7 (transient receptor potential cation channel subfamily C member 7)
- TSSK2 (testis specific serine kinase 2)
- VPS13A (vacuolar protein sorting 13 homolog A)
- WNT2B (Wnt family member 2B)
- WNT8B (Wnt family member 8B)

Decreased expression (100):
ABCG2, ADCY6, ADGRB2, ALKBH4, ANKFY1, ANKRD27, APBB3, ARHGEF1, ASPSCR1, AXIN1, B3GNT2, BEX4, C11orf68, C1orf105, CBR4, CDK6, CHD8, CISH, CLASRP, CLCN5, CLIC3, CLUHP3, CYP26B1, DHX35, DHX38,
DNM3, DTX2, EMSY, ETNK2, FBRS, FBXW7, FER, FGD1, GLT8D2, GRWD1, GTF2I, GTF3C5, H1-0, H2AC16, HDHD3, HERC3, IFT140, ITPKC, JAM3, KATNBL1, KRT75, KRT8P12, LNPEP, MBTPS2, MFSD12,
MPP1, MT1M, MTERF4, MX1, NDP, NFKBIL1, OR7E47P, OSGEPL1, OSMR, PAFAH1B2, PAK3, PALMD, PDE12, PER3, PEX26, PIK3R2, PLA2G4A, PLCD1, RELB, REPS2, RHPN1-AS1, RNPEPL1, RRAGB, RUSC2, SAYSD1,
SERGEF, SGPP1, SH3TC2, SLC12A8, SLC22A1, SLC5A2, SLITRK5, SMR3A, SNX16, SSBP3, ST6GALNAC2, STK16, SYNGR3, TIMM50, TMEM242, TRIM58, TTLL7, WDR25, WDR76, YY2, ZFP30, ZNF227, ZNF324, ZNF34, ZNF606

Gene set: zimeldine-4609
